Sodium Arsenite-10 mg/kg in Saline-Rat-Liver-0.25d
Rattus norvegicus, Enrichr library DrugMatrix

Set type: genes differentially expressed in rat or human cells and tissues after a compound
Resource: https://ntp.niehs.nih.gov/drugmatrix/

Up-regulated or higher (290):
Acaa2, Coq3, Pgap6, Pon1, Micos10, Psmb3, SULT1C1, Phlda3, Pgam1, Cnppd1, Mrps7, Akap4, Tprg1l, Mif, Psmc1, Ndufa5, Slc16a1, Pbld1, Apoo, Fth1, Tspan12, Mtch2, Hacl1, Pnpla2, Rheb,
Apoa1, Cops9, Acadl, Cmbl, RGD1564906, Rpsa, Slc38a2, Apcs, C1qbp, Phb2, Nek7, Fzd5, Hadhb, Jtb, Pold4, LOC685548, Lamtor2, Sigmar1, Atp5mc3, Tmed9, Tmt1a, Zfx, Mrpl17, Acta2, Papss2,
Hmgcs1, Rpl6, Vnn1, Gdi2, Timm13, Dstn, Aldh3a2, Ghdc, Arf4, Itpa, Jun, Pawr, Rrp7a, Tmem14c, Pah, Insig2, Itih4, Timm10, Icam1, Timm17b, Osbpl9, Zfand6, Ddx54, Immt, Uqcrc2,
Selenoi, Xylb, Orm1, Pex5, Epcam, Sephs2, Hao2, Tnfrsf11b, Usp5, Cox5a, Acox1, Shmt2, Atp5mc1, Bzw1, Ube2g2, Sult1b1, Guk1, Spon2, Psma6, Diaph1, Akr1c14, Rps19, Vmp1, Msmo1, Rbp1,
Mrfap1, Arcn1, Tmub1, Bola3, Cycs, Ndufb11, Cyp1a2, Akr1d1, Ldhal1, Rai14, Tmed7, Fads1, Yipf5, Rps10, Decr1, Vegfa, Cyp7a1, Pet100, Mrps35, Ifrd1, Thada, Kgd4, S100b, Tubb4b, Idi1,
Kdelr2, Timm8a1, Gstm1, Gsta3, Tmem256, Wdr11, Ndfip1, RGD1561181, Cltc, Mfsd2a, Ankrd13c, Cd3d, Aadac, Rpl18, RGD1565889, Dhtkd1, Acsl4, Nfe2l2, Chd4, Bet1, Pklr, Ephx1, Marchf6, Ephx2, Zfp36l1, Cmpk1,
Gc, Pabir1, Sod1, Vps51, Hspa8, Cstb, Calm2, Selenof, Timm23, Fabp1, Mrpl15, Ppa1, Ube2b, Rbbp7, Scp2, Mrpl53, C18h18orf32, Fabp7, Cdv3l1, Snrpel1, Ei24, Pigr, Tln2, Hectd1, Tollip,
Rdh16, Mrps23, Smpd1, Atp6ap2, Atp5po, Stard10, Btg2, Gys2, Chmp5, Rpl23, Nme2, Plau, Sds, Hmgn1, Eif4g2, Ptgr1, Qprt, Klf6, Pck1, Mpc1, Uox, Wfdc2, Acadm, Clpx, Atp5pb,
Tram1, Rps11, Vdac2, Ppm1f, Gsta2, Enc1, Med4, Afg3l2, Tfrc, Ccdc47, Kynu, Aox1, Psma5, Ssx2ip, Alb, Ccl22, Crem, Nqo1, Spp2, Hmgcr, Rnls, Sult2a1, Asic3, Rps20, Pgk1,
Selenop, Psma2, Rab5if, Tmem126a, Rack1, Lage3, Cept1, Chchd3, Dph3, Mrps5, Rps3a, Serpina10, Ugdh, Apoe, Hbs1l, Atp1b1, Fmo5, Pcbp1, LOC679725, Ctsl, Ldha, Ndufb5, Ppif, Nudt7, Ibsp,
Rbis, Cpt1a, Osgin1, Cert1, Eif5, C17h6orf62-ps1, Gadd45a, Arhgef19, Cyp2c6, Slc25a25, Tmed2, C1qa, Hhex, Cyp8b1, Katnbl1, Kcna2, Sdcbp, Txn1, Arhgap8, Perp, Stt3b, Zfp36, Hspe1, Slc25a3, Ndel1,
Smad5, Hnrnpk, Adh1c, Rps17, Cisd1, Dsp, Lmbrd1, Adtrp, Gchfr, Babam2, Copa, Ahcy, Akr7a3, C4bpb

Down-regulated or lower (310):
Abcb11, Abcb6, Abcc6, Abhd14b, Acads, Acadvl, Acox2, Acp2, Acp3, Acsl1, Adh4, Adi1, Adora3, Adra2b, Ak3, Alad, Alas2, Ang, Ankrd46, Apoa2, Apoc1, Arf5, Arl1, Asgr1, Asgr2,
Aspg, Atp5mc2, Avpr1a, Azgp1, Baat, Bcas2, Bckdhb, Bkgd, Bnip3l, Bri3, Bsg, Btbd2, C1qb, C1qc, C2, C4bpa, C9, Ca3, Carhsp1, Cavin3, Ccl6, Ccs, Cd302, Cd74, Cdc42,
Cdo1, Ces1c, CES5, Cfi, Ciapin1, Cib1, Cib2, Cideb, Cldn3, Clec4f, Clic2, Cmc1, Comt, Cope, Cops4, Copz1, Cox19, Cox7b, Cp, Cpb2, Cpn1, Creg1, Csad, Csrp1, Ctdsp1,
Ctsc, Cxcl12, Cxcl9, Cyb5a, Cyp2a2, Cyp2c11, Cyp2c22, Cyp2f4, Cyp3a18, Cyp4f6, Cyp51, Degs1, Dgat2, Dhrs1, Dhrs3, Dhrs7, Dio1, Dnase1l3, Dpyd, Ebp, Echs1, Eci3, Eef1b2, Eif2s1, Eif4a1,
Eln, Emc10, Emc3, Enpep, Enpp2, Erp29, Etfb, Ethe1, F10, Fads2, Fasn, Fbp1, Fcna, Fetub, Fgb, G0s2, G6pc1, Gamt, Gbe1, Gcgr, Gclc, Gclm, Gdf15, Glyatl2, Gnb1,
Gne, Gnmt, Gnpnat1, Gprc5c, Grhpr, Gstt3, Gucy1b2, Haao, Hacd2, Herpud1, Hmga2, Hpn, Hprt1, Hrg, Hsd17b2, HSD3B, Hsd3b7, Iah1, Id3, Iftap, Inhbe, Isca2, Itih3, Itm2c, Ivd,
Khk, Klf15, Klf9, Pnp, Klkb1, Kmo, Kmt5c, Lamp2, Lamtor1, Larp4b, Larp7, Lcat, Lgals3bp, Lgals8, Lias, Lipc, LOC100125365, LOC100910973, Lrp1, Lrpap1, Lsr, Map2k5, Masp2, Mat1a, Mbl1,
Mgat2, Mgat4b, Mgst1, Mpp1, Mrpl14, Mrpl16, Mrpl32, Mst1, Mtarc1, Mtarc2, Mterf4, Mvk, Naxd, Naxe, Ncl-ps1, Ndufs7, Nedd8, Nherf1, Nit1, Nit2, Nlgn2, Nme3, Nptxr, Nr0b2, Nr1h4,
Nrep, Nudt16, Nudt16l1, Oas1k, Os9, Ostf1, Oxa1l, P4hb, Park7, Pdia3, Pdia4, Pdia5, Pecr, Pemt, Pitpnb, Plg, Pmpca, Pmvk, Polr2i, Ppp1ca, Ppp1r3c, Ppp4r3a, Prdx4, Prelid1, Prkd3,
Proc, Prodh2, Prph, Psma4, Psmb9, Psme1, Pts, Puf60, Pxmp2, Rab29, Rarres2, Rcl1, Rdh11, RGD1565157, Rida, Rnase4, Rnf10, Rnf8, Rnpep, Rpl10a, Rpl12, Rpl29, Rpl39, Rps15, RT1-Da,
Samm50, Sars1, Scarb1, Selenow, Serp1, Serpina3m, Serpina3n, Serpind1, Serping1, Slc22a7, Slc25a10, Slc25a33, Slc27a2, Slc2a2, Slc38a3, Slc40a1, Slc66a2, Slco2b1, Slpi, Snx24, Sparc, Srd5a1, Srsf5, Stac3, Stap2,
Stat2, Stmp1, Sult1e1, Swi5, Tbca, Tgm2, Tmbim6, Tmem176a, Tmem205, Tmem223, Tmem50a, Tmem53, Tnf, Tpsb2, Tpt1, Tsku, Tst, Txnip, Ube2l6, Ube2r2, Ugp2, Upb1, Urgcp, Use1, Usp18,
Usp2, Usp3, Vkorc1, Vtn, Wbp1l, Yipf1, Ypel3, Yrdc, Zeb1, Zmat2
